Gene set: CPC013 VCAP 6H-BRD-K58347372-10.0
Species: Homo sapiens
Database: Enrichr library LINCS L1000 Chem Pert
Set type: genes differentially expressed after treatment with a drug or compound
Resource: https://clue.io/

Up-regulated or higher (51):
EP400, CA12, ARID5A, CAPZB, ARHGAP28, BSPRY, NOTCH1, MNAT1, GDI2, CYP2W1, CD6, CCL25, IGFBP1, ERLIN1, CTF1, GRID2, DICER1, DSG2, C2CD5, CIB2, FZD1, ADH5, STX1A, ZSWIM1, AKT1,
CROCC, SMNDC1, ZNF586, CLTA, COL8A2, RBM15B, CCHCR1, HSPH1, HSP90B1, SNCA, DPY19L2P2, ASRGL1, UBE3C, APOE, IGHM, CIZ1, PHGDH, CNTN1, MELK, CDHR1, PTK2B, RFPL2, AURKA, RRP8, NAXD,
NREP

Down-regulated or lower (17):
- MFNG (MFNG O-fucosylpeptide 3-beta-N-acetylglucosaminyltransferase)
- AKIRIN2-AS1
- HSPG2 (heparan sulfate proteoglycan 2)
- ACAA2 (acetyl-CoA acyltransferase 2)
- ADAM17 (ADAM metallopeptidase domain 17)
- ADA (adenosine deaminase)
- NR3C1 (nuclear receptor subfamily 3 group C member 1)
- INPP5D (inositol polyphosphate-5-phosphatase D)
- FCGR2C (Fc gamma receptor IIc (gene/pseudogene))
- OR10J1 (olfactory receptor family 10 subfamily J member 1)
- QTGAL (queuosine-tRNA galactosyltransferase)
- IFNA14 (interferon alpha 14)
- ADCK2 (aarF domain containing kinase 2)
- ARHGAP25 (Rho GTPase activating protein 25)
- KAZALD1 (Kazal type serine peptidase inhibitor domain 1)
- SLC26A1 (solute carrier family 26 member 1)
- ZNF132 (zinc finger protein 132)
